# CPC006 NCIH596 6H-menadione-10.0

Organism: Homo sapiens
Source: Enrichr library LINCS L1000 Chem Pert
Set type: genes differentially expressed after treatment with a drug or compound
Resource: https://clue.io/

Up-regulated or higher (75):
- CALU (calumenin)
- AMDHD2 (amidohydrolase domain containing 2)
- CALY (calcyon neuron specific vesicular protein)
- ARHGAP19 (Rho GTPase activating protein 19)
- AAK1 (AP2 associated kinase 1)
- IGHM (immunoglobulin heavy constant mu)
- KNL1 (kinetochore scaffold 1)
- PCNA (proliferating cell nuclear antigen)
- FOXJ3 (forkhead box J3)
- ITGA2 (integrin subunit alpha 2)
- IQCH (IQ motif containing H)
- AGPAT1 (1-acylglycerol-3-phosphate O-acyltransferase 1)
- SYTL2 (synaptotagmin like 2)
- COPS8 (COP9 signalosome subunit 8)
- SEC22B (SEC22 homolog B, vesicle trafficking protein)
- PRR14 (proline rich 14)
- C10orf95 (chromosome 10 open reading frame 95)
- PDGFRL (platelet derived growth factor receptor like)
- KCNK5 (potassium two pore domain channel subfamily K member 5)
- PTPN13 (protein tyrosine phosphatase non-receptor type 13)
- ATP2B3 (ATPase plasma membrane Ca2+ transporting 3)
- PTPRJ (protein tyrosine phosphatase receptor type J)
- GABPB1 (GA binding protein transcription factor subunit beta 1)
- LOC100507009
- GDI2 (GDP dissociation inhibitor 2)
- IL13RA1 (interleukin 13 receptor subunit alpha 1)
- ATG4A (autophagy related 4A cysteine peptidase)
- TAF4 (TATA-box binding protein associated factor 4)
- CPOX (coproporphyrinogen oxidase)
- DKFZP434A062 (uncharacterized LOC26102)
- UBR7 (ubiquitin protein ligase E3 component n-recognin 7)
- POU3F2 (POU class 3 homeobox 2)
- ZFAND5 (zinc finger AN1-type containing 5)
- IGF2R (insulin like growth factor 2 receptor)
- FOXG1 (forkhead box G1)
- UBOX5 (U-box domain containing 5)
- ATP1B1 (ATPase Na+/K+ transporting subunit beta 1)
- NRIP3 (nuclear receptor interacting protein 3)
- PDE4DIP (phosphodiesterase 4D interacting protein)
- NPC1 (NPC intracellular cholesterol transporter 1)
- MEAK7 (MTOR associated protein MEAK7)
- AEBP1 (AE binding protein 1)
- ZNF821 (zinc finger protein 821)
- ARHGAP35 (Rho GTPase activating protein 35)
- PPIB (peptidylprolyl isomerase B)
- APOE (apolipoprotein E)
- SFRP1 (secreted frizzled related protein 1)
- NOS2 (nitric oxide synthase 2)
- BNIP3 (BCL2 interacting protein 3)
- TANC2 (tetratricopeptide repeat, ankyrin repeat and coiled-coil containing 2)
- FGA (fibrinogen alpha chain)
- DICER1 (dicer 1, ribonuclease III)
- PPIA (peptidylprolyl isomerase A)
- NUDT21 (nudix hydrolase 21)
- DGAT1 (diacylglycerol O-acyltransferase 1)
- CDKN1B (cyclin dependent kinase inhibitor 1B)
- HUS1 (HUS1 checkpoint clamp component)
- TSSK2 (testis specific serine kinase 2)
- YIF1B (Yip1 interacting factor homolog B, membrane trafficking protein)
- MAPK1IP1L (mitogen-activated protein kinase 1 interacting protein 1 like)
- ATP6V1C1 (ATPase H+ transporting V1 subunit C1)
- PPID (peptidylprolyl isomerase D)
- NRG1 (neuregulin 1)
- AGK (acylglycerol kinase)
- ALDH7A1 (aldehyde dehydrogenase 7 family member A1)
- HUNK (hormonally up-regulated Neu-associated kinase)
- ITGB3BP (integrin subunit beta 3 binding protein)
- HNRNPUL2 (heterogeneous nuclear ribonucleoprotein U like 2)
- CYP2E1 (cytochrome P450 family 2 subfamily E member 1)
- NRP1 (neuropilin 1)
- DNMT1 (DNA methyltransferase 1)
- LCK (LCK proto-oncogene, Src family tyrosine kinase)
- TALDO1 (transaldolase 1)
- UBQLN2 (ubiquilin 2)
- GRM5 (glutamate metabotropic receptor 5)

Down-regulated or lower (53):
ARSD, CASKIN2, ERG, IFNA2, ANKRD12, PCNX4, CLEC16A, PWP1, PTPRK, EP300, CGGBP1, ASPN, ABHD5, CLN3, FPGS, GPAA1, RRP1B, EHMT1, CUL4B, SGF29, TMED10, ABCG1, CFAP68, SNHG20, MELK,
ATP9A, DENR, CAPRIN1, ERAP1, TBP, TMEM109, CCL5, CAPNS1, UTP25, ADAMTS2, EID1, TOR1A, CD81, DCUN1D4, AKR1C1, LIMK2, DPM2, BAHD1, ARID4B, PAFAH1B3, FLT1, CGREF1, HTR5A, CENPN, TNFRSF21,
ATP5PD, SMC1A, ARTN
